Organism: Homo sapiens
Source: Harmonizome dataset LINCS L1000 CMAP Signatures of Differentially Expressed Genes for Small Molecules
Set type: small molecule perturbation
Association: gene-small molecule associations by differential expression of gene following small molecule perturbation
Measurement: gene expression by L1000 assay

Increased expression (110):
- 1060P11.3
- ADA2 (adenosine deaminase 2)
- ADAM10 (ADAM metallopeptidase domain 10)
- ADH1B (alcohol dehydrogenase 1B (class I), beta polypeptide)
- ASNS (asparagine synthetase (glutamine-hydrolyzing))
- BANK1 (B cell scaffold protein with ankyrin repeats 1)
- BCAS3 (BCAS3 microtubule associated cell migration factor)
- BHLHE40 (basic helix-loop-helix family member e40)
- C3 (complement C3)
- CCL20 (C-C motif chemokine ligand 20)
- CD47 (CD47 molecule)
- CD48 (CD48 molecule)
- CDKN1C (cyclin dependent kinase inhibitor 1C)
- CFB (complement factor B)
- CHRDL1 (chordin like 1)
- CPE (carboxypeptidase E)
- CPVL (carboxypeptidase vitellogenic like)
- CXCL1 (C-X-C motif chemokine ligand 1)
- CXCL8 (C-X-C motif chemokine ligand 8)
- CYBA (cytochrome b-245 alpha chain)
- CYP1B1 (cytochrome P450 family 1 subfamily B member 1)
- DDOST (dolichyl-diphosphooligosaccharide--protein glycosyltransferase non-catalytic subunit)
- DYNC1I1 (dynein cytoplasmic 1 intermediate chain 1)
- EGR1 (early growth response 1)
- EGR3 (early growth response 3)
- EMX2 (empty spiracles homeobox 2)
- EPHB2 (EPH receptor B2)
- FLRT2 (fibronectin leucine rich transmembrane protein 2)
- FOLR1 (folate receptor alpha)
- FOS (Fos proto-oncogene, AP-1 transcription factor subunit)
- FOSB (FosB proto-oncogene, AP-1 transcription factor subunit)
- FRZB (frizzled related protein)
- GLG1 (golgi glycoprotein 1)
- GNPTAB (N-acetylglucosamine-1-phosphate transferase subunits alpha and beta)
- GPX3 (glutathione peroxidase 3)
- HBB (hemoglobin subunit beta)
- HES1 (hes family bHLH transcription factor 1)
- HSD17B11 (hydroxysteroid 17-beta dehydrogenase 11)
- IER3 (immediate early response 3)
- IFITM1 (interferon induced transmembrane protein 1)
- IFITM3 (interferon induced transmembrane protein 3)
- IGFBP2 (insulin like growth factor binding protein 2)
- IGL (immunoglobulin lambda locus)
- ISYNA1 (inositol-3-phosphate synthase 1)
- ITFG1 (integrin alpha FG-GAP repeat containing 1)
- ITM2C (integral membrane protein 2C)
- KLF2 (KLF transcription factor 2)
- LAPTM4B (lysosomal protein transmembrane 4 beta)
- LCK (LCK proto-oncogene, Src family tyrosine kinase)
- LEF1 (lymphoid enhancer binding factor 1)
- LGR5 (leucine rich repeat containing G protein-coupled receptor 5)
- LTA4H (leukotriene A4 hydrolase)
- LTBP3 (latent transforming growth factor beta binding protein 3)
- MAGEA3 (MAGE family member A3)
- MAGEA4 (MAGE family member A4)
- MAGEA6 (MAGE family member A6)
- MAOA (monoamine oxidase A)
- MDFIC (MyoD family inhibitor domain containing)
- MMP9 (matrix metallopeptidase 9)
- MSLN (mesothelin)
- MSRB2 (methionine sulfoxide reductase B2)
- MT1F (metallothionein 1F)
- NBR1 (NBR1 autophagy cargo receptor)
- NDN (necdin, MAGE family member)
- NFIL3 (nuclear factor, interleukin 3 regulated)
- NFKBIA (NFKB inhibitor alpha)
- NMU (neuromedin U)
- NPTX2 (neuronal pentraxin 2)
- NR4A1 (nuclear receptor subfamily 4 group A member 1)
- NR4A2 (nuclear receptor subfamily 4 group A member 2)
- NRCAM (neuronal cell adhesion molecule)
- NTS (neurotensin)
- OSBPL10 (oxysterol binding protein like 10)
- PAK1 (p21 (RAC1) activated kinase 1)
- PDIA4 (protein disulfide isomerase family A member 4)
- PLAC8 (placenta associated 8)
- PLCB1 (phospholipase C beta 1)
- PRAME (PRAME nuclear receptor transcriptional regulator)
- PRKAR2B (protein kinase cAMP-dependent type II regulatory subunit beta)
- PSAP (prosaposin)
- RGS5 (regulator of G protein signaling 5)
- RHOBTB3 (Rho related BTB domain containing 3)
- ROBO1 (roundabout guidance receptor 1)
- SCPEP1 (serine carboxypeptidase 1)
- SELL (selectin L)
- SEMA3C (semaphorin 3C)
- SERPINE2 (serpin family E member 2)
- SERPINF1 (serpin family F member 1)
- SEZ6L2 (seizure related 6 homolog like 2)
- SIDT2 (SID1 transmembrane family member 2)
- SLCO1B3 (solute carrier organic anion transporter family member 1B3)
- SNX10 (sorting nexin 10)
- SORD (sorbitol dehydrogenase)
- SRPX (sushi repeat containing protein X-linked)
- SVIL (supervillin)
- TFF1 (trefoil factor 1)
- TFPI2 (tissue factor pathway inhibitor 2)
- TGFBR2 (transforming growth factor beta receptor 2)
- TM7SF2 (transmembrane 7 superfamily member 2)
- TMEM158 (transmembrane protein 158)
- TMSB15A (thymosin beta 15A)
- TRAC (T cell receptor alpha constant)
- TRBC1 (T cell receptor beta constant 1)
- TRIB2 (tribbles pseudokinase 2)
- TSC22D1 (TSC22 domain family member 1)
- TSPAN13 (tetraspanin 13)
- TSPAN8 (tetraspanin 8)
- TXNIP (thioredoxin interacting protein)
- UCP2 (uncoupling protein 2)
- WFDC2 (WAP four-disulfide core domain 2)

Decreased expression (76):
- ADAMTS5 (ADAM metallopeptidase with thrombospondin type 1 motif 5)
- SULF1 (sulfatase 1)
- RELB (RELB proto-oncogene, NF-kB subunit)
- AURKB (aurora kinase B)
- TEX30 (testis expressed 30)
- LYPD3 (LY6/PLAUR domain containing 3)
- MARCKS (myristoylated alanine rich protein kinase C substrate)
- FZD7 (frizzled class receptor 7)
- HOPX (HOP homeobox)
- MAP3K14 (mitogen-activated protein kinase kinase kinase 14)
- ICAM1 (intercellular adhesion molecule 1)
- KRT5 (keratin 5)
- SCGB2A2 (secretoglobin family 2A member 2)
- CCT2 (chaperonin containing TCP1 subunit 2)
- KPNA2 (karyopherin subunit alpha 2)
- DUSP14 (dual specificity phosphatase 14)
- RASGRP3 (RAS guanyl releasing protein 3)
- AHR (aryl hydrocarbon receptor)
- HOXA5 (homeobox A5)
- CD24 (CD24 molecule)
- KRT14 (keratin 14)
- HSPA6 (heat shock protein family A (Hsp70) member 6)
- PMM2 (phosphomannomutase 2)
- TGIF1 (TGFB induced factor homeobox 1)
- NUP62 (nucleoporin 62)
- SPP1 (secreted phosphoprotein 1)
- FADD (Fas associated via death domain)
- IER5 (immediate early response 5)
- S100A7 (S100 calcium binding protein A7)
- JMJD6 (jumonji domain containing 6, arginine demethylase and lysine hydroxylase)
- ADO (2-aminoethanethiol dioxygenase)
- MAT2A (methionine adenosyltransferase 2A)
- DYRK3 (dual specificity tyrosine phosphorylation regulated kinase 3)
- PDGFA (platelet derived growth factor subunit A)
- CBLB (Cbl proto-oncogene B)
- CCNF (cyclin F)
- KDM3A (lysine demethylase 3A)
- TUBB4B (tubulin beta 4B class IVb)
- SLC7A11 (solute carrier family 7 member 11)
- MYBPC1 (myosin binding protein C1)
- CGRRF1 (cell growth regulator with ring finger domain 1)
- PFKFB3 (6-phosphofructo-2-kinase/fructose-2,6-biphosphatase 3)
- PXDC1 (PX domain containing 1)
- RPL10 (ribosomal protein L10)
- H2AX (H2A.X variant histone)
- ADRB2 (adrenoceptor beta 2)
- SLC66A2 (solute carrier family 66 member 2)
- RRS1 (regulator of ribosome synthesis 1)
- CDK5R1 (cyclin dependent kinase 5 regulatory subunit 1)
- OXA1L (OXA1L mitochondrial inner membrane insertase)
- AURKA (aurora kinase A)
- SHB (SH2 domain containing adaptor protein B)
- KRT6B (keratin 6B)
- LITAF (lipopolysaccharide induced TNF factor)
- RAB9A (RAB9A, member RAS oncogene family)
- XBP1 (X-box binding protein 1)
- HSPH1 (heat shock protein family H (Hsp110) member 1)
- MAP7 (microtubule associated protein 7)
- KLHL9 (kelch like family member 9)
- DSP (desmoplakin)
- CDCA4 (cell division cycle associated 4)
- DDX21 (DExD-box helicase 21)
- AXIN1 (axin 1)
- SERPINB3 (serpin family B member 3)
- RIN2 (Ras and Rab interactor 2)
- DNAJB1 (DnaJ heat shock protein family (Hsp40) member B1)
- DKK1 (dickkopf Wnt signaling pathway inhibitor 1)
- PTX3 (pentraxin 3)
- TSKU (tsukushi, small leucine rich proteoglycan)
- EIF5 (eukaryotic translation initiation factor 5)
- SUV39H1 (SUV39H1 histone lysine methyltransferase)
- TUBB3 (tubulin beta 3 class III)
- NR2F6 (nuclear receptor subfamily 2 group F member 6)
- SNX11 (sorting nexin 11)
- PPIF (peptidylprolyl isomerase F)
- BIRC2 (baculoviral IAP repeat containing 2)

Gene list: BRD-K99545815_PF-562271_HME1_3_h_3.33_um
